PARP1
Homo sapiens, Harmonizome dataset LINCS L1000 CMAP CRISPR Knockout Consensus Signatures

poly (ADP-ribose) polymerase 1. This gene encodes a chromatin-associated enzyme, poly(ADP-ribosyl)transferase, which modifies various nuclear proteins by poly(ADP-ribosyl)ation. The modification is dependent on DNA and is involved in the regulation of various important cellular processes such as differentiation, proliferation, and tumor transformation and also in the regulation of the molecular events involved in the recovery of cell from DNA damage. In addition, this enzyme may be the site of mutation in Fanconi anemia, and may participate in the pathophysiology of type I diabetes. [provided by RefSeq, Jul 2008] (NCBI Entrez Gene Database, 142)

Link: https://ncbi.nlm.nih.gov/gene/142
Set type: gene perturbation
Association: gene-gene associations by differential expression of gene A following perturbation of gene B
Measurement: gene expression by L1000 assay

Increased expression (248):
ALDH1A2, S100P, PDGFC, COL3A1, GATA6, CALML5, PDGFRA, SLC3A1, AMIGO2, VCAN, MSLN, RPS4Y1, CRISP3, CPVL, MANSC1, RTN2, MUC16, ARHGAP29, MS4A6A, FXYD2, TSPAN12, SPRY1, ZFPM2, COL15A1, KLK8,
CD36, ZNF217, SPON2, VPS28, ALOX5, CLEC11A, SIDT2, ENPEP, SAMD4A, PLIN2, FCGR2A, PLBD1, GUCY1B1, KAZN, DEFB1, KRT23, CD302, PRDX2, SPARC, TACSTD2, TYROBP, NID1, DEGS1, HAL, OXTR,
SLC24A3, TMPRSS4, MAGEA3, CAV2, TRHDE, ASRGL1, ITGA4, CYBB, KRT1, ASPN, TJP2, CLC, WASHC4, MEIS2, IMPA2, NDN, HNMT, RASGRP1, OSR2, KCNJ16, MEIS1, CENPE, LRRC17, COG2, BBOX1,
FGR, DMXL2, GULP1, QPCT, ZW10, RNASE1, MFHAS1, DLK1, COL5A2, HCRTR1, AKR7A2, RXRA, EEF1A2, KRT2, FAM13A, GALNT11, ANXA4, CST6, DAB2, PICALM, RPIA, LAMA4, RNASE2, ANXA3, FJX1,
FCGR2B, TNNT1, HILPDA, NUSAP1, NELL1, NME4, ITGAM, ATXN1, RRS1, CLDN10, FILIP1L, SLC2A10, C5AR1, MAFB, RGCC, ANXA6, DYNLL1, SAMSN1, DSG1, CX3CR1, CLEC7A, FCGR3B, FCN1, SVIL, PDZRN3,
CDS1, SSBP2, WDFY3, LAMA5, H2AC25, CFI, CASP10, TNFAIP6, GNAQ, MSRB1, KCTD12, OSBPL8, EMX2, CDC45, CKAP4, FGL2, ARHGAP6, C7, PDZK1IP1, CHKB, AIF1, NEDD9, KLK7, NR2F2, RNASE6,
MARCKS, LST1, UBR7, VLDLR, NFE2, IGFBP5, FGFR1, CD14, CD99, RLIG1, ARFIP1, CDKN2C, PIEZO1, PILRA, MNDA, KLK5, H2AX, COL14A1, CDH11, MS4A4A, MMP11, RAI2, SMPDL3A, RAMP1, RGS5,
MXRA5, ENTPD1, ECM2, TLR4, CDH6, MAGEA12, KLK6, ID4, GALNT6, PLN, S100A12, ANKRD6, NFATC3, STUB1, CD300A, TRMT5, VANGL1, ITGAE, SLC25A6, ACSL1, HEPH, SORT1, CRY1, ADAMTS5, KLHDC3,
FLRT3, TYMS, PDLIM3, IARS2, CCR1, SLC27A6, ACTA2, ATP6V1B1, MPO, EPHA4, ELF4, PAPSS2, TBC1D12, PLXDC1, LY6E, PDLIM5, SCGB1D2, SLC2A4RG, PRC1, STXBP2, FRAT2, DDAH1, PBX3, SFRP1, CLIC3,
STK3, MS4A3, LRPPRC, FBXO9, DSC1, NRCAM, PTEN, GAS6, MYH10, NQO2, HPF1, ARG1, CTSV, HDHD5, LCP2, ZNF83, RORA, TAL1, SLC38A2, PTGER2, ARHGDIB, TLE4, VPS37C

Decreased expression (250):
PARP1, ISG20, CXCL2, CXCL13, CD9, KRT5, PAX5, AIM2, UCHL1, KRT15, MMP12, F3, GLUL, SPRR3, RGS13, SLC7A11, PCP4, CD79B, SIRT3, FADS3, S100A2, CD19, SEL1L3, CXCL8, PRDX1,
TM4SF1, PLA2G2A, CDKN1A, TFF1, KRT14, CRABP1, SIK1, ORM1, SNAP25, CACNA2D2, CALCA, MALL, FN1, SYT11, APOH, ID1, STK39, PCDH9, MT1E, AREG, MT1G, TP63, POU2AF1, CD38, FGG,
VPREB3, CTSB, GPX1, PTGDS, PLP1, CCL20, SLC38A1, KRT13, ALB, SCGB1A1, SUPV3L1, CA12, ST6GAL1, AKR1C2, EPHX1, GPM6B, DNAJC10, CD79A, MCL1, SLC25A46, ADAMDEC1, CD72, RTN1, NEFM, CES1,
WIF1, NEFH, SYT1, PEG10, LGALS3BP, IGFBP6, MT1F, MT1H, HMGCS2, TCL1A, CHI3L1, MT1X, ZNF532, SH3TC1, BTG2, CLCA4, SPTBN1, AKAP12, STMN2, FAM171A1, FGB, FGA, AUTS2, ATP6V0E2, C4BPA,
SPIB, LPIN1, CRABP2, DSG3, NDRG1, IRAG2, FGFBP1, OLFM1, CFB, TUBA4A, JUNB, ATP1A2, ARG2, TPD52L1, ABHD4, CCL19, TFPI2, DUSP2, KRT6A, TNC, KRT17, GPX2, MS4A1, NFKBIA, CD177,
BCAS4, SPRR1B, CSNK1G3, GPC3, ETFB, CEACAM7, KCNN4, AKAP8L, ODC1, CRYM, NPY, TIMM22, STEAP3, KYNU, RBM34, TGFBR2, PTPRCAP, TRAF3IP2, PPP1R16B, PHACTR1, SLC6A15, IFNGR1, MT1HL1, CEP170, TAC1,
RRAS2, KRT6B, OLFML2A, NR1H3, ARTN, FABP1, HEATR1, P2RX5, SORBS2, BPIFA1, RFX5, KIF1A, CYP1B1, BACH2, PMAIP1, SPRR2B, TFF3, VSNL1, AKR1C1, GADD45A, CH25H, TNFRSF9, SELE, ECM1, IGSF1,
PASK, PTN, RELB, TPD52, TSC22D1, IL6ST, FLT3, DCBLD2, CD52, GNA13, SAT1, ABCC1, ZNF281, FCMR, EAF2, STEAP1, FRS2, COL4A6, SERPINB5, SS18, AKR1B10, UXT, CLDN5, EYA1, MME,
TMEM243, KLHL24, ST6GALNAC4, SEMA3B, CEACAM1, PON3, SPRR1A, SC5D, IRF4, MALT1, GLA, SCG5, SLC7A6, ID3, SERPINA7, ABCC2, BLNK, PLA2G2D, APOC3, BTG3, MN1, SLC35D1, LRP4, WDR48, EIF2S3,
POLDIP2, ELL2, ADGRG2, STUM, GZMK, ST3GAL5, HPD, ITCH, LAMB3, OGA, BASP1, ATP8A1, MT2A, PTHLH, EIF5B, HOXD1, CDC123, MXRA7, MAP4K1, MKNK2, MRPS30, HIP1, REEP5, TMEM14A, CPB2
